# MGS326 Murine prim myotube MyoD deficient 36h diff v 0h diff GSE10430

Organism: Mus musculus
Source: Enrichr library SysMyo Muscle Gene Sets
Set type: genes differentially expressed in disease samples or models against controls
Resource: http://sys-myo.rhcloud.com/

Down-regulated or lower (300):
Adsl, E2f8, Prdx6, Esd, Dok1, Orc5, Lbr, Cenpv, Asns, Nhp2, Naa15, Hpf1, Gsto1, Tipin, Psip1, Nop16, Gart, Serpine1, Rfc4, Selenoh, Adgrg3, Cdca4, Por, Naa10, Msn,
Cdc45, Gjb3, Aspm, Cip2a, Tnc, Saal1, Racgap1, H2ax, Ipo5, Hmga2, Plk4, Bcat1, Acot7, Epha2, Birc5, Xpo1, Gars1, Cdk4, Ppa1, Gnl3, Srm, Ctbp2, Dusp9, Nid1, Uchl5,
Grk6, Kif23, Mcm3, Tyms, Nop2, Banf1, H1f10, Mak16, Dpy30, Rcl1, Nxt1, Nucleolin, Kif20a, Aldh18a1, Uck2, Chek1, Rangap1, Hnrnpm, Tagln2, Specc1, AU020206, Haus6, Dnmt1, Ckap2, Polr1e,
Grem2, Calm1, 1810009A15Rik, Xpot, Pimreg, Id1, Hat1, Snrpd3, Cdc6, Nras, Snrnp40, Foxc2, Shmt1, Gar1, Orc6, Bzw2, Dnajc2, Diaph3, Gtf2a2, Anxa2, Gm7846, Tes, Ccnd1, Nfatc1, Dctpp1,
Rbm14, Lsm4, Pola1, Ccnb1, Haus3, Plp2, Kras, Fosl1, Ndc80, Psph, Ezh2, Lsm3, Pck2, Anln, Cdc25c, Lrrc59, Sfxn1, Mcm5, Ezr, Rcc1, Kcnn4, Trip13, Foxm1, Rrm1, Tacc3,
Flnb, Rpa1, Smn1, Dtymk, Rfc3, Tm4sf1, Dnph1, Phc2, Timcc, Ugdh, Cdca8, Ect2, Usp1, Ruvbl2, Smad7, Nup85, Tcf19, Rsl1d1, Lig1, Thyn1, Dock5, Ube2t, Arl4c, Mcm4, Trim59,
Cdca7, Map2k3, Nusap1, Pdgfa, Cdt1, Tkt, Nme1, Ercc1, Gm7809, Gmnn, Abcb1b, Eif4ebp1, Lmnb1, Mis18bp1, Vars1, Rbl1, Mki67, Arpc1b, Pmf1, Ccna2, Npm3-ps1, Chaf1b, Ptgs1, Dck, B4galt1,
Vrk1, Kif2c, Grwd1, Nasp, Ddx27, Myc, Trp53, Ptpn22, Spdl1, Iqgap3, Srsf9, Srsf1, Arl6ip1, Tsr1, Txnrd1, Timp1, Id2, Alyref, Gpd2, Topbp1, Slc25a5, Has2, Ssrp1, Naa38, Smc2,
Nek2, Rad51, Tk1, Cenpa, Smc4, Ppan, Slc20a1, Aprt, Aqp1, Rars1, Mad2l1, Nme4, Brca1, Tsc22d1, Hnrnpd, Kif22, Kif4, Psat1, Snrpa1, Fkbp4, Nap1l1, Ddx21, Gtse1, Prim1, Hmbs,
Tubg1, Dlgap5, Ncaph, Clic1, Rrs1, Smarcc1, Ccnb2, Iqgap1, Ngf, Chst2, Hells, Cdc20, Srsf2, Rfc5, Plagl1, Ak2, Las1l, Serpinb2, Cks1b, Acsl5, Sfpq, Gnb4, Ebna1bp2, Plaur, G3bp1,
Top2a, Fam162a, Pla2g4a, Vegfa, Lsm2, Nsun2, Rcc2, Prkg2, Nop58, Ccnf, Prc1, Tinagl1, Gclm, Coro1c, Prim2, Mcm2, Gsr, Plk1, Kif11, Cyrib, Uhrf1, Ttk, Abce1, Rrm2, Fignl1,
Bub1, Wee1, ADSS, Aurka, C1qbp, Prps1, Areg, Hnrnpll, Fen1, Mre11a, Cdkn3, Aurkb, Srxn1, Nudcd2, Fxyd5, Klf10, Alcam, Rps6ka4, Cdk1, Ifrd2, Pkp2, Ftsj3, Cenpe, Taf9, Otud4

Study: GSE10430
